KU-C104250
Homo sapiens, Enrichr library LINCS L1000 Chem Pert Consensus Sigs

Set type: genes differentially expressed after treatment with a drug or compound
Resource: https://maayanlab.cloud/sigcom-lincs/#/Download

Up-regulated or higher (245):
PFN2, ZNF302, TFF1, KIF14, MYL1, FGFBP1, SPRR2B, IGFBP6, CLIC3, TFPI, EBI3, GTSE1, ZNF529, MTCL1, DAPK1, MEX3D, SRC, TRIP10, KLK13, S1PR1, COL6A1, ARPC1A, GOLGA8A, FLI1, ECHDC2,
HIPK3, CCL5, NT5C2, STIP1, TBCB, NFKB1, DEFB1, PNMA8A, TSPYL4, HOXB6, PAN2, FAM32A, HPGD, POLR2I, FSCN1, PPP4R1, PPL, CAVIN2, VPS72, DOCK10, BSG, CAMK2N1, DKK1, UBA2, CAPNS1,
AKAP9, SEMA4C, NLRP2, PRPF3, MRPS16, CD9, C2CD5, TFF2, IFIT1, TCL1A, GLS, EFEMP1, KLK10, MMP7, ZNF22, TNFAIP8, NES, WFDC2, NETO2, TIMM13, SEC24C, KRT1, EMX2, TANK, BHLHE41,
AMIGO2, HOXC6, HSPA8, SSBP2, TWSG1, MME, CDC20, CLTB, TGFBR2, EIF3K, MKNK1, GLRX5, BCAM, SRSF11, LIG4, SERPINB2, TPST1, PLIN3, SLC16A1, GIMAP5, KRT10, CA2, GIMAP4, LSM5, MYL6B,
SPEN, LAD1, CANT1, ADGRG6, PEG10, BCL3, ANPEP, FBN2, JAM3, PPP4R3A, RELB, RRS1, CRCT1, SIRT3, HAMP, OXTR, KLK12, COPZ2, TRMT112, FXYD5, RHCG, PDCD5, MARCKS, PCGF2, IFITM3,
CITED2, PRKCA, KRT17, HOXA5, ZNF43, CBR3, SAMD9, S100A7, DFFA, TMPRSS11E, GANAB, UCHL1, ACTN2, PLAC8, CDC34, KRT18, PSAP, IMPA2, RFC2, PLCB3, QSOX1, PTGER3, NOVA1, NRP1, SPRR1A,
LUC7L3, HOXB7, UBE2E3, MAGEA10, ZNF177, CRNN, MYLK, TSPAN15, TREM2, JMJD6, PEG3, ARHGDIB, FAM117A, R3HDM4, HOPX, DLK1, COX6B1, TACC3, FCGRT, KRT14, KIAA0753, IFIH1, IL2RB, MYBPC1, IVL,
GOLGA8H, PAFAH1B1, FAM3C, IFITM2, SCEL, BST2, EFHD1, SPRR1B, IFNGR2, TPX2, TGM1, PI3, ZNF146, FCGBP, CX3CR1, KLK6, NYNRIN, DPYD, KCTD7, DLG5, PDCD4, PLAAT3, PGD, CAPG, PDGFD,
CCR7, DHRS2, KCNJ15, KRT13, HDGFL3, CLK4, DENND2D, PIM1, CPD, SLC46A3, CD8A, TNS3, GNG11, CDKN2C, SPINK5, SPRR3, DENND4A, MALL, ABCC3, CA12, TUBB6, G6PD, SOX11, LY6D, CSTA,
PLBD1, NMI, PAXIP1, KRT16, EVA1B, POGLUT2, GNLY, LAMC1, FBL, PBX3, EMP1, HMG20B, NR3C1, ACTA1, HOXB2, MYOF, CRYBG1, GYPC, HIP1, CCNC

Down-regulated or lower (246):
CFB, GPX2, MT1M, PCSK1, ATP9A, FERMT2, NQO2, GSK3B, CYCS, CLDN1, PHYH, AGT, ENPP4, NPTXR, BAALC, GOLIM4, PDZD2, CYP39A1, RNH1, GPX3, DIO1, PIP5K1B, PRSS12, SERPINI1, MECOM,
GREM1, SLC25A32, AGR2, QDPR, CLGN, PCP4, REEP1, MSMB, SORD, FOSB, CPE, SYBU, GSTA1, CYP4F3, PID1, TNFRSF21, EDNRA, SLC19A2, PDP1, ETV5, A1CF, RNASE6, RBP4, CXCL3, DSP,
SLC1A1, PAK2, COL21A1, SERINC5, CES1, ORM1, GPC3, IL33, CAST, CAMP, NEFM, G3BP1, SGK1, PALLD, LPGAT1, PCOLCE2, MAP2K5, KCNK12, HBEGF, CYP17A1, SCD, CXCL8, PIP4K2A, RBM34, INHBA,
PTPRG, FGG, E2F2, TMEM158, LRP4, PRKCB, HP, APOB, ENTPD3, GCH1, KDELR3, CNN3, LOX, HMOX1, HEPH, CLDN3, FBXO11, OLFM1, ADH1B, CXCL1, PTGDS, SERPINA3, BTG2, TGM2, CEACAM5,
NACC2, SLC44A4, CCN1, ADM, USP46, GSTO1, FXYD3, EPHB3, CEACAM8, ATF3, QPCT, NME4, FAIM2, CCNA1, EPHX1, FDPS, AP2M1, CALD1, ATP6V1C1, CYP1B1, HLA-DPA1, DNPH1, KDM5D, TDP2, GJA1,
IDO1, PDE8B, KRT19, ZNF589, MAP1LC3B, CXCL2, SLC39A14, CTH, TPPP3, SAT1, ACO2, SPRY2, KCNQ2, NR4A1, ANK2, PLEKHB1, ANXA3, ATF4, SPOCK1, PSMD2, NELL2, LHFPL2, SERPINF1, HSPA9, MT1X,
CXADR, XYLT1, IRF6, WIF1, VIL1, CD38, FOXA1, DST, PROM1, GNPTAB, TRIB2, VPS28, DNAJC6, RPIA, G0S2, RPS4Y1, CRYM, LAP3, MSLN, CCL2, CHRDL1, AGTR1, GEM, POSTN, UAP1,
SLC6A14, PCSK1N, PPM1H, CEACAM6, BAG6, CLIC4, GLRX2, COL11A1, NPTN, OLFM4, FXR1, CCN2, DPYSL3, S100P, AOX1, NR4A2, LXN, PPP1R2, GATA6, NTS, ENPP1, SATB2, MMP9, KCNK3, SNAI2,
VLDLR, HMGCS2, ARPP21, PLPP3, TBX3, ETS2, CCND2, RGS2, PAH, NUAK1, ST6GALNAC5, SLC7A7, TAGLN, STK10, SOX9, PPP3CA, SPRY4, IFRD2, TOB1, ANOS1, WFDC1, IL6, SMYD2, PIK3R1, MAPKAPK5,
NR1D2, ACOT13, PTPRD, MAP7, COMP, GPM6B, TSPAN8, MMP11, COLEC12, NAMPT, FABP1, NEBL, SYT1, CLIC5, CP, GGPS1, CXCL12, LUM, TFRC, PDGFRA, PLCB4
